Organism: Homo sapiens
Source: Enrichr library Gene Perturbations from GEO
Set type: genes differentially expressed after knockdown, knockout, mutation or overexpression of the named gene
Resource: http://www.ncbi.nlm.nih.gov/geo/

Up-regulated or higher (276):
ABCC2, ABCG2, ABLIM3, ACE2, ACMSD, ACOT4, ACSM2A, ACSM3, ADAMTSL3, ADCY8, ADH6, AEBP1, AKR1B10, ANKRD55, AP1M2, APOD, ARHGAP42, ARRDC2, ATF3, ATP8B4, AZGP1, B3GNT4, BEX5, BMP2, C12orf56,
C2CD4A, C5orf46, CA4, CABP1, CAV1, CAVIN2, CCL14, CCL28, CCN1, CCN2, CD163, CD163L1, CD36, CDC42EP5, CDH16, CEBPD, CES4A, CETP, CFD, CH25H, CHST9, CKB, CLDN2, CLGN, CMTM8,
CNRIP1, COLEC12, CRIP1, CRIP2, CTH, CXADR, CXCL5, CYP4F11, CYTL1, DDX43, DENND1C, DNER, ECRG4, EFCAB3, EFNA5, EGF, EGR1, EGR3, ELMOD1, EMP2, ENO2, ENPP2, EP300-AS1, F13A1, FABP7,
FAM107A, FAM151A, FAM50B, FBXL21P, FCGR2B, FCN3, FGA, FGB, FGG, FHL2, FKBP5, FOLR1, FOS, FOSB, FOXC2, FOXF1, FOXP2, FSTL3, FXYD2, FZD3, G0S2, GCNT3, GNGT1, GPNMB, GPR15LG,
GPR27, GPR34, GPR37, GPRC5A, GRIN2A, GSTP1, GULP1, H19, HILPDA, HLX, HOGA1, HOXB2, HPGDS, HRCT1, HTRA1, ID1, IGDCC4, IGFBP1, IL1R2, IL20RB, INHBB, ISM1, ITGB6, KCNK2, KCNK3,
KHDRBS3, KISS1R, LAIR2, LBP, LGALS4, LINC00621, LINC00622, LINC01234, LOC100130232, LOC100288320, LOC100288656, LOC100289026, LOC100505498, LOC100505584, LOC100506245, LOC100507185, LOC154761, LOC283683, LOX, LPL, LRG1, LRP4, LRRC8E, MATN2, MEOX2,
MGAM, MIR100HG, MMP1, MMRN1, MN1, MRC1, MT1E, MT1F, MT1H, MT1HL1, MT1X, MT2A, MT3, MYADM, MYO5C, NBEA, NDN, NEFL, NEGR1, NKD2, NOVA1, NPTX2, NRN1, NUS1P3, OCA2,
P2RX7, PAPLN, PAPSS2, PCDH10, PCDHA1, PCDHB2, PCDHB4, PCDHB5, PCDHB6, PCDHGA4, PCSK1N, PDE2A, PDK4, PGF, PLA2G12B, PLA2G7, PLAGL1, PLCB4, PLPP2, PLPPR5, PLVAP, PNPLA3, PPP1R3C, PRAP1, PRSS23,
PTGER2, PTH2R, PTPRO, PWWP3B, QRFPR, RASD1, RASSF10, RBP7, REN, RERG, RRAD, RUNDC3B, SBSPON, SCG2, SCN3B, SCN4B, SCN9A, SEMA3G, SERPINF2, SFRP2, SHANK3, SHISA6, SLC17A3, SLC22A15, SLC25A37,
SLC27A3, SLC35F2, SLC6A1, SLC7A11, SLCO2A1, SLFN11, SOX18, SOX7, SPARCL1, SPINK13, SPOCK1, SPON1, SRSF12, STMN3, STXBP6, SULF2, SULT1C4, SYBU, TAFA5, TBC1D8B, TFPI2, TMED6, TMEM220, TMEM88, TMSB15A,
TNFSF14, TNNI3, TPPP3, TRIM16, TRIM55, TRIM9, TSIX, TSLP, TUSC3, UGT1A10, UGT1A4, UGT1A6, UGT1A8, UPK1B, VCAN, VSIG4, XIST, ZBTB16, ZFP36, ZMAT4, ZNF114, ZNF285, ZNF395, ZNF404, ZNF470,
ZNF521

Down-regulated or lower (324):
ACKR4, NDUFAF7, MDH1B, TEX11, UGT2B4, DLGAP5, ALDOB, REG1A, CRISPLD1, TRBC1, CPS1, ZNF280B, ZWINT, CCND1, OLFM4, LINC02381, MELK, SHCBP1, CYP4A22, SLC28A1, PHACTR3, GNAL, PSMB10, ANKRD29, C1QTNF3,
FAM224B, CFAP263, STAT1, LOC100506098, SELENOM, GPRASP1, ZNF385B, KRT19, HPGD, MEST, LOC100505880, CD69, SLC2A10, LOC100506014, CD38, TENT5C, PBK, CD96, PHGDH, ANXA9, GZMA, CCL5, LAG3, FMO5, RERGL,
LOC100288092, SAMD9L, C5, QPCT, XCL2, ZC3H12D, NCAPG, SERPING1, RBM24, KCNJ15, GBP1, CXCL10, TSPAN8, POT1-AS1, GEN1, TSPAN2, C2, GZMB, CYP39A1, IGKC, KDM5D, ZNF204P, CXCL13, CHRDL1, LOC100996579,
P2RY12, WFDC5, TMC4, TOP2A, SPC25, CXCL11, NUF2, CRTAM, CKS2, ANKRD45, PTER, MACC1, PLGLA, RHOBTB3, IGHV3-48, SLC34A2, TTK, SCG5, ZNF367, HSD11B1, SLC22A2, LOC400099, FASLG, APOBEC3B, CD2,
AOC1, USP9Y, SLAIN1, DYNLRB2, CDC20, C16orf54, DTL, HMMR, TNFRSF9, VANGL2, ANLN, CDC6, CCL19, HTATSF1P2, PROM1, UBE2S, IFNG, TMEM139, PCOLCE2, MXRA5, CD3D, RNF180, CXCL1, PTTG1, BAMBI,
SLFN13, TIGD2, SIMC1, MCUB, DDIT4L, CCL21, VNN1, CEP55, LINC03040, HP, CD3G, NDC80, IPCEF1, MXRA7, HCP5, MDK, SLC12A8, UBD, FBLN7, MEIS2, ASPHD2, NAPSB, ASPN, TARP, MAP7D2,
SDR42E1, GRAMD1C, MATCAP2, TCEAL3, FAM81B, DENND1B, ASH1L-AS1, TEX15, LINC00626, EZH2, CXCL9, S100A1, FBP1, MAL2, PLAAT4, TRAC, SST, HPR, MYH8, THEMIS, EIF1AY, DCDC2, RTP4, FCRLB, SPINK1,
RASGRP1, RNF175, ALPI, GBP5, ANKRD36B, LOC102659288, MAP3K21, PAH, PRAME, RPS4Y1, UHRF1, PHYHD1, CCL4, CTSW, FCAMR, LINC00462, MAD2L1, LEFTY1, RAB42, LRRC19, BIK, BEX2, IRX5, LOC145837, KLRK1,
C3orf85, MCM2, ARG2, CST7, RUMY4, MNS1, ALDH8A1, RRM2, SLC6A3, ZDHHC23, LOC100287039, EPO, RBP4, CMYA5, CENPK, PMCH, CXCL6, EID2B, CD8A, GZMH, CRP, COL6A3, CHI3L1, CD27, EFHB,
REG3G, DENND2D, MBNL3, PTPRD-AS1, SGIP1, RNF182, IGKV3D-15, C7, TMEM125, ZDBF2, LOC100506798, PIGR, BEX4, LOC100132735, LINC01003, LOC285957, MIR155HG, TSPAN1, RLN2, IGHG2, GBP2, CCNB1, PVRIG, PTPRZ1, IL17RB,
CYP4A11, ZBED2, DEFA3, PKIB, SAA2, LINC01587, CNTN3, ANO5, NTS, KCNIP4, CCL15-CCL14, HCG4, FZD6, IGLV2-23, LINC00671, EOMES, CCR5, PTX3, KLRC1, PCK1, PCDHB14, LOC100289361, LOC440173, ABCB4, SERPINB9P1,
TDRD1, PLAC8, PKIA, TMPRSS3, PRR15L, PGCKA1, GC, GZMK, ANO4, LOC100506591, LUM, DHDH, CCT6B, ZNF334, CYP2J2, PBX1, DDX3Y, ECM2, FGF14-AS2, TXLNGY, CP, SAMD13, SYCE3, TRAT1, NKG7,
LOC285628, SAMD12, TAC1, CALHM6, CDK1, SCIN, ZNF662, TOX, SLC44A4, EHBP1, CCNA2, DMKN, DEGS1, LOC285043, CDC7, ZFY-AS1, SLC6A18, CD3E, ANXA3, ALPK3, SGPP2, TTTY15, ZDHHC2, LOC221272

Set: PBRM1 KO human GSE36895 sample 1494
Study: GSE36895
